LJP006 HCC515 24H-lapatinib-3.33
Homo sapiens, Enrichr library LINCS L1000 Chem Pert

Set type: genes differentially expressed after treatment with a drug or compound
Resource: https://clue.io/

Up-regulated or higher (84):
AGTR1, AKR1C1, AKR1C2, AKR1C3, ALDH1A1, AOC1, ASS1, C14orf132, C5, CAPN1, CCN3, CD14, CD24, CDH1, CFB, CP, DAB2, DEFB1, DHCR24, DSP, FAM107A, FARP1, FGB, FGG, FGL1,
FTH1, FXYD3, GAA, GPC3, GPX2, GRN, H1-2, H2AC6, H2BC5, HBB, HMGCS1, HMOX1, HSPA1A, JUP, KRT14, KRT17, KRT5, LAMP2, LCN2, LGALS3, MAGED2, MTSS1, MUC1, NOTCH1, NQO1,
NR3C1, NREP, NUPR1, PDIA3, PDZK1IP1, PIK3R1, PIK3R3, PROM1, PRSS23, S100A14, SCGB1D2, SCGB2A2, SCNN1A, SERPINA1, SERPINA3, SERPINF1, SLPI, SNHG32, SNX11, SPINK1, STK26, SYBU, TENT5A, TGFBR3, TMC5,
TNFSF10, TOX3, TRIM29, UCP2, UGDH, VAT1, VTCN1, XBP1, ZNF91

Down-regulated or lower (44):
- HBEGF (heparin binding EGF like growth factor)
- DCK (deoxycytidine kinase)
- PDE4B (phosphodiesterase 4B)
- BHLHE41 (basic helix-loop-helix family member e41)
- MAGEA6 (MAGE family member A6)
- PFKFB3 (6-phosphofructo-2-kinase/fructose-2,6-biphosphatase 3)
- SLC5A6 (solute carrier family 5 member 6)
- TMEM158 (transmembrane protein 158)
- EREG (epiregulin)
- NUP85 (nucleoporin 85)
- CDC25A (cell division cycle 25A)
- HOPX (HOP homeobox)
- TIMELESS (timeless circadian regulator)
- WNT5A (Wnt family member 5A)
- MAGEA3 (MAGE family member A3)
- PRKACB (protein kinase cAMP-activated catalytic subunit beta)
- SLC5A3 (solute carrier family 5 member 3)
- SMAGP (small cell adhesion glycoprotein)
- CDC6 (cell division cycle 6)
- DUSP5 (dual specificity phosphatase 5)
- LEF1 (lymphoid enhancer binding factor 1)
- IER3 (immediate early response 3)
- KRT18 (keratin 18)
- PPARG (peroxisome proliferator activated receptor gamma)
- CD200 (CD200 molecule)
- PPIF (peptidylprolyl isomerase F)
- MDFIC (MyoD family inhibitor domain containing)
- PLAC8 (placenta associated 8)
- RRM2 (ribonucleotide reductase regulatory subunit M2)
- MAP3K5 (mitogen-activated protein kinase kinase kinase 5)
- DUSP6 (dual specificity phosphatase 6)
- MTHFD1 (methylenetetrahydrofolate dehydrogenase, cyclohydrolase and formyltetrahydrofolate synthetase 1)
- SPRY2 (sprouty RTK signaling antagonist 2)
- DTL (denticleless E3 ubiquitin protein ligase adapter)
- CTNNAL1 (catenin alpha like 1)
- SERPINE2 (serpin family E member 2)
- MCM10 (minichromosome maintenance 10 replication initiation factor)
- IGF1 (insulin like growth factor 1)
- MAGEA12 (MAGE family member A12)
- DUSP4 (dual specificity phosphatase 4)
- CCND1 (cyclin D1)
- CDH2 (cadherin 2)
- PNMA2 (PNMA family member 2)
- PRIM1 (DNA primase subunit 1)
